SNRPC
Homo sapiens, Harmonizome dataset CM4AI KOLF21J CRISPRi Gene Perturbation Atlas

small nuclear ribonucleoprotein polypeptide C. This gene encodes one of the specific protein components of the U1 small nuclear ribonucleoprotein (snRNP) particle required for the formation of the spliceosome. The encoded protein participates in the processing of nuclear precursor messenger RNA splicing. snRNP particles are attacked by autoantibodies frequently produced by patients with connective tissue diseases. The genome contains several pseudogenes of this functional gene. Alternative splicing results in a non-coding transcript variant.[provided by RefSeq, Oct 2009] (NCBI Entrez Gene Database, 6631)

Set type: gene perturbation
Association: gene-gene perturbation associations by differential expression of gene A following perturbation of gene B
Measurement: gene expression by RNA-seq

Increased expression (358):
SPIN2B, SCAND3, ZNF214, CAMSAP2, KLF11, SLC2A1, CCDC85A, PGBD2, GRIA1, CPNE2, MEGF6, SAMD10, ZFP37, STK36, CCDC8, TCL1A, LRP1, ARHGAP29, REPS2, MAFB, ZDHHC11B, COLGALT2, CTHRC1, KATNAL2, CHMP1A,
GEM, SNAI3, ZBTB22, ZNF524, TK2, DDX28, ZCWPW2, TRIM21, OPRD1, PTGDS, FNDC11, LYSMD2, FBXW5, HAS1, MSH4, H2AC14, C3orf62, C2CD2L, TRMO, MPL, TUSC1, TPI1, ZNF155, STK11IP, HS3ST2,
RAPGEFL1, GRIK1, NOVA2, CERS5, ZNF397, MED31, TMEM41A, NANP, MAD2L1, TAP1, BAP1, DUSP22, CDK15, PDE4D, RBM4B, LIPT1, RASA2, MTUS1, BCLAF1, SEC14L6, DCAF4, CELSR2, GARRE1, IREB2, WFDC2,
CDCA3, KRAS, SCARA5, ZNF99, GPR3, SERF1A, HAUS7, MNS1, PTPRR, CAPN12, LCMT2, PARM1, RILP, E2F8, SOX21, LOC390937, LIPT2, BIRC3, CPNE5, GPR155, GJA5, SIX5, CA1, PPARG, MNT,
H4C1, DHDH, KATNB1, PRELP, ISM1, ANXA7, C1orf115, TNNI1, ERN2, ENPEP, CORT, GABRA2, SLC5A10, RAB3A, PTAFR, INHBA, IL17RE, SACK1G, HPCAL4, DUS3L, SCN2A, SERPINA10, RUNDC3A, SPMAP2L, USP6,
LRRC75B, IGFLR1, CAPN2, CAPN3, ADGRG6, DUSP1, SH2D2A, FMO1, ASPNAT, PDF, GSG1L, PLCZ1, TMEM126B, CEACAM8, PRRG4, SMPX, ELFN2, ACAP3, SPATA31F3, ZC3H11C, IRF2-DT, LOC122526780, INSYN1, ZFTRAF1, CFAP100,
CFAP300, TRARG1, TMEM35A, H2BC21, TENT5C, SKIC2, CFAP410, MACROH2A2, PHF24, H1-1, USP47, NHLH1, BDKRB2, BBS10, HBQ1, TFEB, INAFM2, GLA, TMCO6, GRB2, PTP4A1, ANXA11, GAS1, HMCN2, VIT,
CCDC17, C5orf58, DMP1, OR1F1, CDX4, SLC9A9, C1QTNF7, DOK2, SPATA20, SELL, FASTKD3, CNGA4, CSF1, ZNF688, NPIPB6, GPR87, OR10AG1, FGFBP1, DNAL4, SAMD14, VCX3A, CRACR2A, SLC12A1, SLC12A5, PCDHA5,
GFPT2, NUTM2G, IBA57, RFX8, RAB40B, DKKL1, DNAH10, DYDC2, ZFAND2B, CEBPA, ZNRF1, GPR18, ULK3, TCTN2, CRYBB1, HGH1, SCML1, CLIC5, ZSCAN4, LRRC45, LPAR6, AZIN2, C4orf51, ARL11, ZKSCAN2,
DOC2B, MPZL3, ME3, FBXL3, STAB2, KEL, ITGA1, POLDIP2, REC8, CCDC158, TIGD6, RARB, KLF9, WDR91, B9D2, SCN1A, CD247, MAP1LC3B2, GLDN, CLUL1, HLA-G, DAGLA, ASXL3, SPIN2A, ADAM11,
PLA2G5, BRIP1, CHMP4C, SIGLEC10, GDPD3, EPHA3, CALHM2, TRADD, TCIRG1, SPATA7, HSD17B1, PRMT2, TECPR1, P2RY12, PCDH17, ZEB1, EGR2, PRDM5, MAPT, ABCB8, SLC4A3, ITGA5, ADGRF3, FSCN3, TMC2,
FAM110D, SLC22A4, NWD1, BSPRY, SH3GL1, CLCF1, PLA2G15, LEP, TOP2B, PRSS27, SCIN, CYSRT1, POLR1E, ZNF485, CYGB, RASSF1, RASSF6, DZIP1L, SLCO1B1, RGPD6, BCHE, EHBP1L1, KCNE1, NOC4L, WDR90,
CX3CR1, HYDIN, COLQ, RHD, MUC16, ATF3, BRF2, TTC6, MAFA, GPRASP1, PGM2, PPP1R3E, CYP3A43, SDSL, SLC5A5, TTC36, METTL24, FSTL5, EVI5L, CLCNKB, LAT2, KCTD11, ITPKC, KCNJ12, F13A1,
ADAM29, ANXA3, SLITRK3, KCNK17, TRMT10C, FITM2, PLS1, ASIP, POU5F2, WNT5B, PCMT1, PSMD11, PHPT1, MRPL47, SUN1, TMCO1, RPL27A, COG2, IMPDH2, BRAP, KDM5C, TNNT1, ZDHHC22, MDP1, AP5M1,
BFAR, RPS27L, INTS12, CBY1, UBA2, ETAA1, MYO1F, HMBOX1

Decreased expression (213):
CDCA7 FAM111A BDNF SGK3 MRPL40 COQ8B ZNF362 TYSND1 KCNS3 MAP3K13 CELSR1 PEX19 ZNF883 PNPLA3 GTF2B MRPL23 EIF4G3 NUF2 INSYN2A WHRN CEP76 PC BCL2L13 OTUD3 RBBP7
APMAP WDFY3 STOX2 PAFAH1B3 PCGF1 JCAD STAP2 CORO2B BORCS6 DUSP7 BCAN ZNF585A EGFR B3GALNT1 WDR53 NAXD TMEM8B PRCD CRELD2 CRELD1 CLBA1 SLC25A28 LCA5L NTMT2 IZUMO2
SENP3 TRIM39 NOXA1 ZNF583 TOE1 PRRT3 LYRM9 RABEP2 DDX60L MFSD2A LPIN1 PLEKHG3 RCBTB2 ZNF185 SIRT7 HSD11B1L RMP24 SLC15A2 CCDC40 RPF1 PKD1L3 THAP8 HAP1 ARHGAP24 DDX6
ADAMTS8 HLA-DOA TOM1L2 SIGIRR EED TTC12 FAM20C ACBD4 ZBTB8B CLIC6 DOCK8 GTF2H5 FBXO10 SZT2 SOBP ZNF653 ITGA2B HARS2 PACRG BTG2 MAP3K20 RIMS1 SCRN3 ZNF594 TAS2R4
USP5 GALNT6 C17orf58 UGT8 PTP4A2 BBOX1 N4BP2L1 PROX1 MARCHF1 ENTPD1 TNFRSF25 MYB BAK1 C1QTNF3 SCHIP1 ZNF620 COA7 IFT122 ZFP30 EXOC7 ATG16L2 CLCN7 IL6ST F2R CLP1
AMPH ACD CZIB ADAM19 GRK3 AAR2 DR1 PTS ATP2B4 PLA2G6 EGF FBXO28 NAGLU SHF DCAF7 PRKCB NKX1-2 SLC39A14 ANAPC13 RADIL SLFN5 CAPN7 C19orf81 CCDC80 SGSM1
FAM234B MINK1 ARPC4 TOP1 KAT6A APIP NTAQ1 PTBP2 JMJD8 ISCA2 C9orf72 TADA2A RNF13 UBL3 RYR3 FMNL2 COA5 ZDHHC8 GSKIP ZNF367 LCORL ZFP69B TRIM23 PCGF5 ARFGAP1
TWF2 TBC1D17 PA2G4 TAB2 TGIF1 SLC35D4 MAN2C1 FGF11 SPSB2 ESR2 SLC8A2 ZNF133 ABCB10 STPG2 GAS2 C1orf54 FKBP8 OSBPL9 MALSU1 DDX10 PTPRD RAPGEF4 HDAC5 USP51 ERBIN
SCFD1 CEP152 ZNF609 ZWILCH DICER1 GRIK5 TANGO6 RALGPS2 NT5DC3 ICA1L GPR137C EMSY NUP62
